# CPC004 HCC515 6H-triciribine-10.0

Organism: Homo sapiens
Source: Enrichr library LINCS L1000 Chem Pert
Set type: genes differentially expressed after treatment with a drug or compound
Resource: https://clue.io/

Up-regulated or higher (25):
OPLAH, CYP2A7, CMKLR1, XPNPEP1, MIF, MELK, RPS6KB1, NRG1, GATA3, CSNK1E, GAPDH, PTPRK, PGAM1, HCG4, ARRB2, CASP6, LPGAT1, HSPH1, STAMBP, CDC42BPA, DMAC2, CAPRIN1, AP3S2, TSPAN3, MTMR7

Down-regulated or lower (33):
- ADAMTS7 (ADAM metallopeptidase with thrombospondin type 1 motif 7)
- AGRN (agrin)
- ANK1 (ankyrin 1)
- AOX1 (aldehyde oxidase 1)
- ATP6V0C (ATPase H+ transporting V0 subunit c)
- ATP6V0E1 (ATPase H+ transporting V0 subunit e1)
- BEX4 (brain expressed X-linked 4)
- CALU (calumenin)
- COPZ1 (coat protein complex I subunit zeta 1)
- CORO1A (coronin 1A)
- EDA2R (ectodysplasin A2 receptor)
- EPS8L2 (EPS8 signaling adaptor L2)
- ERBB2 (erb-b2 receptor tyrosine kinase 2)
- GJD2 (gap junction protein delta 2)
- HAT1 (histone acetyltransferase 1)
- ICOS (inducible T cell costimulator)
- IGHM (immunoglobulin heavy constant mu)
- KAT8 (lysine acetyltransferase 8)
- LHFPL6 (LHFPL tetraspan subfamily member 6)
- MPC1 (mitochondrial pyruvate carrier 1)
- NOP14-AS1 (NOP14 antisense RNA 1)
- PLEKHH3 (pleckstrin homology, MyTH4 and FERM domain containing H3)
- PLXNA1 (plexin A1)
- PSORS1C2 (psoriasis susceptibility 1 candidate 2)
- RFPL2 (ret finger protein like 2)
- RGS5 (regulator of G protein signaling 5)
- RPL18 (ribosomal protein L18)
- SIKE1 (suppressor of IKBKE 1)
- SSTR3 (somatostatin receptor 3)
- THRA (thyroid hormone receptor alpha)
- TMEM106C (transmembrane protein 106C)
- WASHC3 (WASH complex subunit 3)
- ZSCAN2 (zinc finger and SCAN domain containing 2)
